Organism: Homo sapiens
Source: Harmonizome dataset Carcinogenome Chemical Perturbation Carcinogenicity Signatures
Set type: small molecule perturbation
Association: gene-small molecule perturbation associations by differential expression of gene following small molecule perturbation
Measurement: gene expression by L1000 assay

Increased expression (9):
ABCC5 AMDHD2 AGR2 CCNA1 CNRIP1 CCL2 ACLY GNAI1 RFC5

Decreased expression (12):
- S100A8 (S100 calcium binding protein A8)
- GTPBP8 (GTP binding protein 8)
- ACOT9 (acyl-CoA thioesterase 9)
- RNF167 (ring finger protein 167)
- UFM1 (ubiquitin fold modifier 1)
- KIF14 (kinesin family member 14)
- KRT14 (keratin 14)
- DHRS7 (dehydrogenase/reductase 7)
- PFN1 (profilin 1)
- PANK4 (pantothenate kinase 4 (inactive))
- SLC35A5 (solute carrier family 35 member A5)
- QTRT2 (queuine tRNA-ribosyltransferase accessory subunit 2)

Set: CRCGN016_MCF10A.TP53.M_24H:L15
1,2,3-trichloropropane 11.14 um perturbation at 24 h in MCF10A.TP53.M (Carcinogenome)
